# LJP005 HCC515 24H-PD-0325901-3.33

Organism: Homo sapiens
Source: Enrichr library LINCS L1000 Chem Pert
Set type: genes differentially expressed after treatment with a drug or compound
Resource: https://clue.io/

Up-regulated or higher (42):
ALDH3A2 BST2 CA12 CD24 CDH1 CELF2 CFB CSTA CTBP2 CYB5A DNAJC12 DPP4 ELOVL5 ENPP2 FASN H2BC5 HEY1 HLA-DQA1 HMOX1 LDOC1 LGALS8 NEFH NXN PCP4 PGGHG
PLAAT3 PLCB1 PPL PXDN S100A14 SCARB1 SCD SCNN1A SEL1L3 SPAG4 SULF1 TACSTD2 TLR4 TNFSF10 TTC39A TYMP WFS1

Down-regulated or lower (42):
IKZF1, FGFR3, ADRB2, PLEKHB2, NIBAN1, DKK1, PRSS3, HMGA2, TIAM1, CXCL8, C6orf62, DUSP6, G0S2, GUSBP3, AKR1B10, SORL1, FKBP14, PPARG, PLAT, ISOC1, SNAI2, H4C3, IGFBP5, HMGCS2, DLC1,
PHLDA1, COMP, ITM2A, ENPP1, JADE2, LPAR1, SPRY2, SLC26A2, PSPH, IER3, PLAU, CTNNAL1, SRPX2, FOSL1, F2RL1, TM4SF1, TGFBR2
